# CPC016 NPC 24H-nnc 05-2090 hydrochloride-10.0

Organism: Homo sapiens
Source: Enrichr library LINCS L1000 Chem Pert
Set type: genes differentially expressed after treatment with a drug or compound
Resource: https://clue.io/

Up-regulated or higher (46):
- ACD (ACD shelterin complex subunit and telomerase recruitment factor)
- ACO2 (aconitase 2)
- ALPG (alkaline phosphatase, germ cell)
- ASRGL1 (asparaginase and isoaspartyl peptidase 1)
- ATN1 (atrophin 1)
- ATP2B3 (ATPase plasma membrane Ca2+ transporting 3)
- BEX4 (brain expressed X-linked 4)
- BTF3P11 (basic transcription factor 3 pseudogene 11)
- CASP6 (caspase 6)
- CDH3 (cadherin 3)
- COPS8 (COP9 signalosome subunit 8)
- CTF1 (cardiotrophin 1)
- DDX27 (DEAD-box helicase 27)
- DLX5 (distal-less homeobox 5)
- DNMT1 (DNA methyltransferase 1)
- EFCAB11 (EF-hand calcium binding domain 11)
- EPAS1 (endothelial PAS domain protein 1)
- HACL2 (2-hydroxyacyl-CoA lyase 2)
- HMGA2 (high mobility group AT-hook 2)
- HSPH1 (heat shock protein family H (Hsp110) member 1)
- IGHM (immunoglobulin heavy constant mu)
- IGLL1 (immunoglobulin lambda like polypeptide 1)
- IMPG1 (interphotoreceptor matrix proteoglycan 1)
- KAZN (kazrin, periplakin interacting protein)
- KLHL9 (kelch like family member 9)
- KRT5 (keratin 5)
- MAGOHB (mago homolog B, exon junction complex subunit)
- MLEC (malectin)
- MPC2 (mitochondrial pyruvate carrier 2)
- MRM2 (mitochondrial rRNA methyltransferase 2)
- MVB12B (multivesicular body subunit 12B)
- NPHP4 (nephrocystin 4)
- NR0B1 (nuclear receptor subfamily 0 group B member 1)
- NRXN2 (neurexin 2)
- NUDT21 (nudix hydrolase 21)
- PLSCR2 (phospholipid scramblase 2)
- PPFIBP2 (PPFIB scaffold protein 2)
- RBM15B (RNA binding motif protein 15B)
- RFC5 (replication factor C subunit 5)
- SKIC8 (SKI8 subunit of superkiller complex)
- SLC27A3 (solute carrier family 27 member 3)
- SLC29A1 (solute carrier family 29 member 1 (Augustine blood group))
- TBC1D1 (TBC1 domain family member 1)
- TCP11L1 (t-complex 11 like 1)
- XK (X-linked Kx blood group antigen, Kell and VPS13A binding protein)
- ZNF451 (zinc finger protein 451)

Down-regulated or lower (33):
KIF14, COL8A1, ESYT1, CHRNA4, SMNDC1, DHRS2, MEST, CEP85, EIF4A1, C2, DENR, TCERG1, FAM149B1, SPDEF, RUVBL1, ETAA1, BCLAF1, EEF1D, CSH1, C6orf62, ASMT, ADCY2, HHEX, ALDH6A1, CPNE6,
BAD, DNAJC22, CORO1A, BMP1, APBB2, KNL1, CHRNA3, PIGB
